# Pyroptosis Caspase11 4-Gasdermin-D Hepatitis GSE97234 2

Organism: Mus musculus
Source: Enrichr library RNAseq Automatic GEO Signatures Mouse
Set type: genes differentially expressed between conditions of a GEO RNA-seq study

Up-regulated or higher (250):
2010003K11Rik 2510009E07Rik 5031439G07Rik Abcb4 Abcc3 Abcc4 Abhd8 Acnat2 Acot6 Adam11 Adgra2 Agpat3 Aldh18a1 Alpl Antxr2 Ap2a2 Apoa4 App Aqp1 Arhgdia Arhgef2 Arhgef7 Armcx4 Arrb1 Asb4
Atf5 Atp2a2 Atp2b2 AU040320 B3gnt3 Bcam Bmal1 Bmp8b C1qtnf1 Cavin1 Cbr1 Cbr3 Cbx6 Ccdc80 Ccdc9b Ccl6 Ccng1 Cd151 Cd163 Cd300e Cd300ld Cd63 Cda Cemip2 Cers6
Chpf Chst15 Clpx Cltc Cmklr1 Col1a1 Col1a2 Col3a1 Col4a1 Col4a2 Col6a1 Col6a2 Colgalt1 Creg1 Csrp1 Ctsd Cyb5r1 Cyp2a12 Cyp2a22 Cyp2a4 Cyp2b10 Cyp2b13 Cyp2b9 Cyp2c29 Cyp39a1
Cyp3a13 Dchs1 Ddc Dennd2a Des Dusp3 Eci3 Efnb1 Eif4ebp2 Emilin1 Enc1 Epb41l1 Epdr1 Ephx1 Fam234a Fbn1 Fkbp9 Flrt2 Fndc3b Galnt10 Galnt2 Gas2l1 Ghitm Gipc2 Gm10241
Gm13889 GM20425 Gm37240 Gm43552 Gm45234 Gm8116 Gm8203 Gpat3 Gpx3 Gsta1 Gsta2 Gsta5 Gstm1 H2-T11-ps Hapln4 Hmga1 Hspb1 Htatip2 Icam1 Ier5 Ifngr2 Igf2bp2 Igfbp7 Il6st Inhbb
Insig2 Insyn1 Itga1 Itga9 Itgb5 Jam2 Kifap3 Kmt5a Krt23 Laptm4b Lepr Lgals3bp Lgalsl Lgmn LHFP Loxl1 Loxl2 Lrfn3 Lrrc8a Ly6a Ly6d Lysmd3 Maged2 Map4k4 Marchf9
Matn2 Mfge8 Misp3 Mmp12 Mmp14 Mmp28 Mmrn2 Morc4 Mreg Msr1 Psap Mup18 Mycl Myo1c Nfe2l1 Nfil3 Nid1 Nnt Nomo1 Nqo1 Nsf Nudt4 Odc1 Osmr Pacs2
Pam Phlda3 Phospho1 Piezo1 Pld3 Plekhb2 Plod1 Ppic Prss23 Prxl2c Psat1 Ptpn1 Rab30 Rab3d Rasl10b Rcn1 Rcan3 Rhob Rnf10 Rps6ka1 Rragd Rtn4rl2 S100a10 Cd36 Scn1b
Scn5a Serpina3m Serpinb6a She Slc16a1 Slc1a4 Slc22a5 Slc3a2 Slc48a1 Slc4a4 Slfn5 Smo Smpdl3a Sptlc2 Sqstm1 Src Srp54a Srxn1 St6galnac4 Stt3b Stx2 Sulf2 Tab2 Tacc2 Tagln2
Tbc1d20 Tcn2 Tex2 Tfpi Tgoln1 Tlcd4 Tlnrd1 Tmc3 Tmc6 Tmem139 Tmem43 Tnfaip2 Tpbgl Trib3 Tspan17 Tubb2a Tubb6 Uap1l1 Ugp2 Ugt1a9 Vat1 Vmn2r3 Ybx3 Ypel2 Zfp664

Down-regulated or lower (250):
Aacs, Aadac, Aadat, Abcb10, Acaa2, Acsl3, Acy1, Adh7, Adra1b, Adrb3, Afm, Akr1c12, Akr1c6, Alas2, Albfm1, Aldoc, Ankrd16, Aox3, Apoa1, Apoc4, Apol7a, Arrdc2, Aspdh, BC024139, Bdh2,
C8b, C8g, Ca1, Ca3, Cabyr, Capn10, Carmil1, Ccdc30, Ccnl2, Ces1e, Ces1f, Ces3b, Cfhr1, Chac2, Cimip3, Clk4, Col5a3, Coq10b, Cox7b, Cyp21a2-ps, Cyp2c23, Cyp2g1, Cyp2j5, Cyp4a12a, Cyp4a12b,
Cyp4f14, Cyp51, Cyp7a1, Dbi, Dbp, Dct, Dcxr, Dhfr, Dlgap1, Dmac2, Ebp, Echdc2, Egfr, Elovl3, Eny2, Epha1, Ercc5, Erg28, Etfa, Ewsr1, F11, Fabp1, Fads1, Fah, Fam25a,
Fam47e, Fancl, Fasn, Fdft1, Fdps, Fdx1, Fmc1, Fn3k, Fras1, Ftcd, Fzd8, Gamt, Gapdhrt, Gba2, Gchfr, Ggact, Ggnbp1, Ghr, Gjb1, Gm10232, Gm13722, Gm14735, Gm20708, Gm3052, Gm3571,
Gm42669, Gm42857, GM43738, Gm45038, Gm4956, Gm7599, Gm8893, Gm8941, Gpx6, Grem2, Grik5, Grk1, Gsap, Gstk1, Gstz1, H2-Q10, Haao, Hagh, Hao1, Haus7, Hectd2, Hes6, Hjurp, Hmgcr, Hmgcs1,
Hook2, Hsd17b10, Hsd17b2, Hsd3b2, Hsd3b3, Hsd3b5, Hsd3b9, Hyi, Iah1, Idh1, Idi1, Igfals, Il1rap, Insig1, Ivd, Izumo4, Keg1, Klhdc8b, Klkb1, Lama3, Leng8, Lifr, Lipg, Lrit1, Lrit2,
Lss, Masp2, Mast3, Mblac2, Mcm10, Metap1d, Mindy3, Mmab, Mpv17l, Msmo1, Mthfd1, Mug3-ps, Mup14, Mup7, Mvd, Mvk, Nat8, Nat8f1, Nfib, Ngef, Nipsnap1, Nit2, Nmrk1, Nsdhl, Nudt7,
Ociad2, Olfm3, Paox, Pcsk4, Pcsk9, Pcyt2, Pecr, Pemt, Per3, Pex39, Pipox, Pmvk, Pnisr, Prdx4, Proc, Prodh2, Prtn3, Ptms, Pxmp2, Pyurf, Qdpr, Rgn, S100a1, Sc5d, Scnn1a,
Selenbp2, Selenoo, Sema4g, Serpina11, Serpina1d, Serpina1e, Serpina9, Shmt1, Sirt7, Slc22a28, Slc22a30, Slc25a1, Slc46a3, Slco1a1, Acat2, Spag7, Sqle, Srd5a1, Srebf2, Stard4, Sult1b1, Sult2a7, Sult2a8, Susd4, Tagap1,
Tbce, Tecr, Tedc2, Tef, Tert, Thnsl2, Thrsp, Tiam2, Tlcd2, Tm7sf2, Tmem97, Trip4, Tst, Ttc36, Ttc39c, Ttr, Ugt2b1, Ugt3a1, Upb1, Upp2, Vegfa, Vmn1r90, Zbtb37, Zfp488, Zfyve21

Study: GSE97234
